# Mesna-755 mg/kg in Saline-Rat-Kidney-3d

Organism: Rattus norvegicus
Source: Enrichr library DrugMatrix
Set type: genes differentially expressed in rat or human cells and tissues after a compound
Resource: https://ntp.niehs.nih.gov/drugmatrix/

Up-regulated or higher (299):
Acadl, Acadm, Ackr3, Acly, Acsl4, Acta2, Acy1, Afg3l2, Ahcy, Ammecr1l, Ankrd13c, Anp32a, Anpep, Ap2m1, Araf, Arap1, Arl2bp, Atp1b1, Atp5mc2, Atp5mc3, Atp5mf, Atp5pb, Atrnl1, Bckdhb, Bckdk,
Bhlhe40, Bri3, Btg2, Bzw1, C17h6orf62-ps1, C1qa, C1qb, C1qbp, C1qc, C5h1orf210, Calm2, Ccl20, Ccl6, Ccn2, Cd63, Cdk1, Cdkn2c, Cebpd, Ces1c, Cfl1, Chchd3, Chd1l, Chpt1, Cidea, Cldn3,
Clec4a3, Clk4, Cltc, Cltrn, Cnn3, Col4a1, Cox5a, Cp, Cpd, Cpeb4, Crem, Cs, Csrp1, Cstb, Ctla2a, Ctsd, Cxcl10, Cxcl11, Cxcl12, Dab2ip, Dao, Degs1, Depp1, Dgat2, Dlat,
Dlc1, Dnpep, Dstn, Dusp11, Dusp3, Eif5, Eln, Emc10, Emc3, Enpep, Epb41l5, Ephx2, Eps8, Etnk1, F3, Fabp4, Fam120a, Fasn, Fat1, Fbp1, Fbxw5, Fcgrt, Fgf9, Fhl1, Fkbp5,
Fth1, Furin, Gadd45a, Galnt11, Galnt2, Gamt, Gem, Gja1, Gmfg, Gnpnat1, Gpm6a, Gpx3, Gstp1, Gucy1b2, H1f0, Hadh, Hadhb, Hdac6, Herpud1, Hmgb1, Hmgb2, Hmgn1, Hnrnpk, Hnrnpm, Hopx,
Hsd11b2, Hspa8, Hspbap1, Hypk, Ifngr1, Ifrd1, Igsf11, Immt, Irak1, Irf2bpl, Itpa, Itprid2, Ivns1abp, Jun, Kansl2, Kdelr2, Kgd4, Kiaa1191, Klf6, Klf9, Klk1b3, Kmt2b, Lama1, Lamp1, Lcp1,
Ldha, Ldhal1, Litaf, Lmcd1, LOC100125365, Loxl1, Lrp2, Lrpprc, Ltap1, Lypla1, Lyz2, Marchf6, Mdh2, Mgat4b, Mif, Mmp11, Mmp9, Mrfap1, Msrb1, Mtarc2, Myh9, Nat8f3, Ncbp1, Ndel1, Ndfip1,
Ndrg1, Ndufb8, Ndufs6, Nedd4, Nek7, Nfe2l2, Nherf1, Nnt, Notch2, Npm1, Nrep, Nt5e, P4hb, Pacsin2, Pah, Pbld1, Pdk2, Per1, Pgam1, Pgk1, Pitpnb, Plekhb2, Pmpca, Pnpla2, Pnrc1,
Pop5, Ppfia4, Prelid1, Psmd11, Psmd2, Ptcd3, Pttg1ip, Pxmp4, Pyroxd2, Rab11fip5, Rack1, Ran, Rbbp7, Rdh16, Retreg1, RGD1565889, Rheb, Rin2, Ripk4, Rnf10, Rpl10, Rpl23, Rpl32, Rpl35a, Rpl6,
Rps10, Rps6, Rps8, Rpsa, Samm50, Sdcbp, Sec31a, Selenof, Selenop, Selenow, Sephs2, Septin9, Sik1, Slc19a1, Slc22a1, Slc22a18, Slc25a10, Slc25a25, Slc25a30, Slc25a45, Slc37a4, Slc3a2, Slc4a4, Smyd2, Snx3,
Snx5, Son, Spag9, Sparc, Spp2, Spsb1, Srsf5, Stk10, Stradb, Stt3b, Sulf2, Sypl1, Tagln2, Tcp1, Tfrc, Tgoln2, Thnsl2, Tln1, Tmem14c, Tmem252, Tmem51, Tnfrsf12a, Tns1, Tob2, Trak1,
Tsc22d1, Tuba1b, Txnip, Tyrobp, Uba2, Ube2b, Ucp1, UGT1A6, Umod, Unc93b1, Upb1, Uqcrc2, Uqcrh, Vdac2, Vim, Vmp1, Wbp2, Wdr13, Xylb, Zc3h15-ps3, Zfp354a, Zfp36, Zfp36l2, Znrf1

Down-regulated or lower (301):
Ndufa5 Mrpl41 Tardbp Tst Mrps35 Pts Mrpl28 Mrps24 Inmt Mesd Calm3 Hibadh Psmd6 Pabir1 Rarres2 Sostdc1 Sar1b Ndufb5 G0s2 Slc22a2 Atp6v1c1 Churc1 Gstt3 Gclc Septin4
Atp5f1c Mrps16 Thoc5 Igfbp5 Dusp7 Osgin1 Rpl21 Nupr1 Arf4 Bud31 Unc50 Baat Wfdc2 Hspa5 Mrps30 Ctsh Napa Banf1 Calml4 Tpt1 Fos Prodh2 Ppp1ca Ndufb10 Gpha2
Inhbe Glyatl2 Park7 Hmga2 Esd Slc17a5 Cryab Bnip3l Mgst1 Aspa Slc22a12 Hbs1l HIST1H4B Cth Fxyd2 Mrpl21 Pklr Sdf2l1 Dhrs1 Vps51 Smim7 Rida Hprt1 Id3 Rps3a
Smad5 Ctnnal1 Dcxr Ppp2cb Babam1 Pacc1 Papss1 Pgap6 Ldhb Ddit4l Ugdh Comt Gatm Stk38 Pole4 Psma5 Ddx1 Eif3g Lyplal1 Clcnka Krt7 Cotl1 Txn1 Tmem204 LOC690109
Manba Dio1 Sec11a Bach1 Crtap Iah1 Ppp2ca Rhoa Dst Sdhb Sars1 Clpx Tnfsf13 Cxxc5 Adss2 Erp29 Psma1 Tmem183a C18h18orf32 Mrpl42 Atp5mc1 Sert1 Prdx1 Acaa1b Eef1b2
Slc6a12 Ezh1 Kank1 Rpl12 Klc1 Bmal1 Tbca Adi1 Akr1b1 Gng13 Ggh Cox19 Ndufaf8 Timm21 Nudt16l1 Copz1 Asic3 Fst Timm17a Ccng1 Arid2 Ghdc Mdh1 Chmp5 Psma4
Haao Gsta3 Fn3k Arpc1a Rpl39 Pfdn1 Dalrd3 Id2 Zfp541 Odc1 Tacr1 Msmo1 Hcfc1r1 Phpt1 Apcs Rnaset2 Glul Ptgds Gdi2 Ndufb11 Ilk Pkd2 Ubl4a Tmem50b Tnfsf12
Psat1 Mrpl15 Gclm Snn G6pc1 Nme1 Csde1 Acaa2 Prph Mrps33 Gnb1 Igfbp2 Timm8a1 Gars1 Atp5po Spp1 Abhd14b Ibsp Gabarap Sod1 Cox14 Fam162a Fuom Grpel1 Hand1
Tmem147 Tspan31 Gnptg Snw1 Akr7a3 Slc4a11 Micos10 Aqp7 Pccb Rbpms2 Slc6a18 Plau Hrg Emc6 Bsg Nr0b2 Retsat Calb1 Psmc2 Grhpr Isyna1 Popdc2 Acss2 Mrpl18 Cops9
LOC103690178 Hspe1 Rab11a Mrps5 Katnbl1 Kcna2 Fahd1 Psph Ak3 Creg1 Cryz Lhpp S100a1 Pth2r Eif4g2 Akr1a1 S100a4 Cox7a2l Os9 Tmem205 Kmo Prdx2 Ndufv2 Snrnp27 Lmbrd1
Trap1 Pecr St3gal6 Hk1 Psmb3 Tacstd2 Manf Cyb5a Necap1 Ttc1 Mgat3 Vdac3 Ddx27 Tff3 Alas2 Tmem256 C13h1orf116 Khk Atp5f1a Swi5 Ephx1 Pdcd6 Dpp7 Nedd8 C20h6orf136
Gal Cisd1 Rps11 Prxl2b Gsta2 Mpc1 Anxa5 Rps20 Pck1 Nipsnap1 Wapl Perp Adhfe1 Cox7b Washc3 Apoe Psmc4 Aldh6a1 Epcam Pxmp2 Cyp51 Cycs Arl8b Nudt4 Rraga
Nit1
